# PLX4720 CID 24180719 human GSE50791 sample 2506

Organism: Homo sapiens
Source: Enrichr library Drug Perturbations from GEO
Set type: genes differentially expressed after treatment with a drug or compound
Resource: http://www.ncbi.nlm.nih.gov/geo/

Up-regulated or higher (303):
COX7B TOMM7 PRDX5 FARSB SLC16A12 PSAP MXD4 PNPT1 TFF3 ZNF738 RPL31 GRN LOC729603 ADH1A CD81 ALDH18A1 LIME1 IFITM3 HMGCS2 TUG1 B4GALT5 NDUFB2 GDF15 SUCLG2 ROCK2
PDCD7 SNTB1 SLC71A3P ATP6V1B1 C21orf58 DMC1 BMS1P1 PPCS ZNF430 COBLL1 AKR7A2 SMIM14 GOLGA6L6 STAT1 CLRN3 RPS20 REEP6 PRPSAP1 DAPP1 SH3BGRL2 PMS2P4 ORC6 HIBADH COX6C PPIC
BST2 MT1A HSD17B7 RGCC PDE4C RPL30 KLK11 MYB XPNPEP3 FTH1P3 OCIAD1 HSPA1B SLC44A4 MYL6 SPINK1 H3P6 TCAF1 CALM3 MAN2B2 TXNIP RAB40B B2M MSLN CYB5A SIDT2
NFKBIA COX5B ADH1C CGN ERAP2 LOC100128288 HPGD LACTB2 PMM1 PRR15L PTPRF ETS2 RN7SL1 S100A6 ARPC5 AKR1B10 H3-3A SSR4 ITPR3 IFI35 MT2A NPC2 NBDY RRP7BP IFIT1
H2BC12 ZNF674 LMBRD1 ALDH7A1 CETN2 RAB11A MUC1 MT1E CST3 CFD GNS RARRES1 NQO1 ZNF876P GALM NUCB1 FTL XTBD1 ZNF14 MGST3 LILRB3 ALDH1A1 IFITM2 EPSTI1 NDRG1
ABCC3 RAMP2-AS1 NOP53 CERS6 NDUFB5 APOD CAMK2N1 ATRAID BTG1 DECR1 CDH1 ECHDC2 HIGD2A SLC23A3 UQCRBP1 LMO4 PTGR1 COMMD3 UQCRQ TNS3 ACO1 HSPB1 RXRA CD24 MAGT1
LCN2 RPS6 KCNH6 HADH SRSF6 ATP6AP2 FAM177A1 GGA1 SLC44A1 SNHG32 OAF DUSP19 HES6 ECH1 CYSTM1 PROM1 HLA-A LITAF TMEM59 GSTP1 ELF3 GSTK1 CFAP418 ZFAS1 NCOA4
PGM1 GJC1 SHCBP1 AOC4P MX1 HSPA1A PLAAT4 TMEM230 RHOU CYB5B SARAF IFI44 ALPP ERGIC3 HOXB8 PROS1 COMMD6 IFIT2 TPT1 CEBPD PDXK TMBIM4 ATP6V0E1 COMMD7 PSMB10
EPB41L4A-AS1 STARD10 FCGRT CYP1B1 TRIM31 NECTIN3 MAL2 ANAPC13 EIF4A2 DAZAP2 INIP C19orf33 ZFP36L1 FOXQ1 TMEM17 TST CCR6 CLDN3 MLEC SPHK2 SERF2 MCMDC2 OSBP NDUFA1 HOXB5
PDCD6 EFR3A FOXA1 SPINT2 MUC13 TMEM97 RNF103 PLBD1 TSPAN8 PYGB IL18 NAPRT LAMA5 PTEN AKR1C3 ATP5F1EP2 CTSH NDUFA2 PAM LILRB1 SUMO3 IFI6 FTH1 ARL6IP5 GMDS
ZNF549 ATP5F1E RPL38 RPS28 RPL15 ACSL5 LRRC37BP1 CXXC5 PRXL2A ALDH9A1 VSIG2 IFI27 OSTC TRAM1 COX6B1 TACSTD2 AKR1D1 CDAN1 FBP1 ZNF486 HERC6 TMEM258 CRIP1 AIRE COX7C
TSPAN3 CTSV CUEDC1 LGALS4 IFI44L AKR1C4 ASCL2 ALDH1A3 LRRC74BNL TMEM54 JUND FKTN SQSTM1 ATP5PO GABPB2 MYH9 CAT PPA2 IRF9 GPX2 UCP2 KRT19 CDC42EP5 ITPK1-AS1 TMEM179B
SLC25A51 SCARB2 KRT13

Down-regulated or lower (297):
PHLDA2, DDX21, LY6E, EIF4A1, ALDOA, LRP8, SLC7A5, POLR2H, SHMT2, PSMC2, GCNT3, NUDC, BCAP31, IRAK1, EIF3I, ME1, GLRX5, PPM1G, STRAP, DNAJA1, TBCA, SNRPD2, SLC1A5, ANXA2, SAT1,
RPL3, CIB1, AURKAIP1, MALL, SNRPG, NDUFAF2, RPS5, DARS1, NDUFS5, MCM7, BRIX1, SQLE, PABPC1, SLC52A2, SERPINB1, EIF5A, AURKA, FBL, IMPDH2, TIMP1, RPF2, SCD, TXNDC17, TUBA1C, NSUN2,
CDK2AP1, POTEF, HPRT1, NAA10, SEPTIN9, CAP1, COPRS, MRGBP, PAM16, PHGDH, MANF, S100P, JTB, BTF3, RNU6-1, NME1-NME2, RPS21, CKS1B, SNRPF, RPS3, RPS7, CCT8, ATIC, EIF3H, DCBLD2,
DBNDD2, TUBA4A, STRA13, NPM3, ANXA1, CLIC1, CDC37, MDH2, CKS2, MRPL37, NOP56, TPI1, HSPE1, CHCHD2, PARK7, COX8A, C1QBP, SLIRP, TNFRSF12A, INPP1, LMNA, GPI, RPSA, HSPA9, TOMM40,
CLEC2D, UTP4, PSMC3, RPSAP9, EEF1B2, ELOC, COX17, MTHFD2, WDR18, IMP4, IER3, YARS1, CYC1, PSMD12, H2AZ1, ALDOC, GTPBP4, ZNF593, TMA7, NME1, RABEPK, TKT, RANBP1, SLC16A3, LDHA,
SNRPA1, PUF60, MAPK13, TNFRSF21, F2R, GSPT1, TRNP1, PSMA5, PTTG1, EBNA1BP2, NOP10, IGFBP6, MRPL17, TGFBI, DNAJC9, LYAR, HNRNPAB, KPNB1, PKM, MIF, YWHAQ, RHEB, CDCA5, PSMB7, PGAM1,
ERRFI1, TESC, PA2G4, RPS15, HSPD1, PRDX1, STOML2, ANP32B, TMSB10, ANXA2P2, RPL4, SET, DNMT1, CFL1, SFT2D1, PPIAL4A, MYC, RPL18A, PRDX4, RPL27A, CDC45, CCT3, RPL27, MRPS24, PGK1,
PSMB6, HSPH1, CKLF, CALM2, MRPL18, CENPN, TUBB, PSMC1, SRSF9, SSBP1, PLSCR3, PSMB2, NDUFAB1, DPYSL2, POLR2G, SLC75A1, BOP1, PLOD3, RAB5IF, BZW2, PTDSS1, RAN, TMSB4X, STIP1, MRPS17,
NTSR1, LGALS1, RPL29, CLDN2, ADSL, PSMB1, ODC1, HNRNPD, POLR2F, GLA, PFKP, CCT2, ANXA10, LAIR1, PLAAT3, PRELID1, GSTO1, PSMC5, CTXN1, LDHB, TOMM34, NUCLEOLIN, CCNB2, HSP90AB1, PTTG3P,
UCHL3, MRPL13, BOLA2, OAZ1, DDX39A, NHP2, PSMA1, DKC1, CNIH4, GAPDH, TPI1P2, SLC25A5, SNRNP70, CCT7, POMP, CEBPB, CSE1L, ADRM1, SNRPB, CDC20, PSMB3, SLC2A1, YBX1, HSP90AA1, KLK6,
MSN, H4C3, DCTPP1, ADAP1, MRPL14, PFN1, POLE3, TUBB4B, STAMBPL1, HSPA8, GTF2E2, UBE2M, TUBA1A, PAICS, AGO2, LDLR, EPRS1, REXO2, PTBP1, TRIP13, TM4SF1, ACTB, MTAP, CALB2, RNU6-15P,
CEACAM1, SCNN1A, ATL3, PPP1R14B, FAM50A, PSMB4, YBX3, CMC2, G6PD, TUBA1B, RPL35, TAGLN2, FASN, AP2S1, EIF3B, RPL21, ZNF511, ITGB5, AHCY, GARS1, ASNS, ENO1

Study: GSE50791
